SYK DRUGINHIBITION HUMAN GSE43510 SAMPLE 2061
Homo sapiens, KEA3, kinase perturbations GEO library

Content: genes that change after a single kinase is perturbed (GEO study)

Genes (309):
ABCA6 ABLIM1 ACAT2 ACLY ADGRD1 ADM AHRR AICDA AIM2 AKAP12 AKAP19 AKIRIN2 ATOSA ATP8B1 BACH2 BASP1 BCAR3 BCAS4 BCCIP BCL11A BCL2 BCL2A1 BCL6 BLK BLNK
BMF C12orf75 CADPS2 CAMK1D CAV1 CCDC110 CCDC68 CCDC88A CCL4 CCM2 CCNG2 CD180 CD22 CD48 CD53 CD69 CD83 CDV3 CELF2 CLEC2D CLECL1 CNN2 CNR1 CPEB4 CPNE5
CREM CSF2RB CUZD1 CYP2A7 CYTIP DAAM1 DENND5B DEPTOR DHCR24 DHCR7 DMXL1 DMXL2 DOK3 DTX3L DUSP2 EAF2 EBF1 EGR1 EGR2 EGR3 EIF2AK3 EML6 ENAM ETS1 EVI2A
EVI2B FAABTP FADS1 FAM107B FAM111B FAM167A FAM167A-AS1 FAM241A FARSB FBXO46 FCGR2B FCRLA FDFT1 FJX1 FOXO1 FRK FUT8 GCSAM GHDC GLCCI1 GPCPD1 GPER1 GPR160 GPR18 GPR183
GRB2 GUCA1A HACD4 HDAC9 HHEX HLA-DOB HLA-DPB2 HMGCS1 HNRNPDL HVCN1 ICAM2 ID1 ID3 IFNLR1 IKZF1 IKZF3 INHBE INSIG1 INTS3 IRAG2 ITGA4 ITGAL JAZF1 JCHAIN KBTBD8
KCNK12 KCNK15 KCNN3 KLF10 KLF2 KLHL6 KMO KYNU LAMP5 LAPTM5 LCK LCP1 LDLR LGALSL LHFPL6 LIMA1 LINC01551 LINC02909 LIPG LPIN1 LRRK1 LRRN3 LTA LTBP1 LYPD6B
MAFF MEF2C MEFV MFSD2A MGLL MIDEAS MIR155HG MIR29C MLKL MMD MPEG1 MS4A1 MSMO1 MYC MYL12A MYO1G MYO5C NAPSB NFKBIA NFKBID NFKBIE NLRC3 NOL4 NR4A3 OR8D2
P2RY1 P2RY13 P2RY14 P2RY8 PARN PAX5 PCDH9 PCSK7 PDCD4 PDLIM3 PDZD2 PDZRN4 PELI1 PHACTR1 PHF19 PKIG PLD6 PLEK PLEKHA2 PLSCR4 PMCHL1 PNOC POU4F2 PPP1R16B PPP1R18
PPP3CC PRAMEF11 PRDM15 PRICKLE1 PRKAR2B PROS1 PRR3 PSG11 PSG2 PSMA5 PXK PYCR1 QPCTL RAB33A RALGPS2 RAP1A RASSF6 RBM47 REC8 RGS13 RHBDF2 RHEX RHOBTB2 RHOQ RLN2
RNF144B RNF175 RUFY3 S100Z S1PR1 SCD SEC62 SEL1L3 SEMA4D SERPINB13 SETBP1 SGPP2 SH2B2 SH3BP5 SHOC2 SIX2 SLA SLAMF6 SLC15A1 SLC15A4 SLC1A4 SLC9A7 SLCO4C1 SMAD1 SMCR8
SMIM14 SNHG15 SNTB1 SNX22 SNX29 SPCS3 SQLE SRP68 SSBP2 SSR3 STIM2 STK17B STRBP STX7 SWAP70 TASL TBC1D27P TFEC TIFA TIPARP TLE1 TLR10 TLR7 TMC8 TMCC3
TMEM156 TMEM200A TNF TNFAIP3 TNFAIP8 TNFRSF17 TNFSF9 TOX TPD52 TRIM16L TTN TUT7 TXNDC11 TXNIP UBE2J1 UGT1A1 UNC13C UTP3 UTS2B UVRAG VWCE WDR1 WDR77 WNT7B WWC3
XYLT1 ZBTB32 ZFP36 ZMYND8 ZNF215 ZNF217 ZNF296 ZNF385B ZNF608
